CBX8
Homo sapiens, Harmonizome dataset LINCS L1000 CMAP CRISPR Knockout Consensus Signatures

chromobox homolog 8.  (NCBI Entrez Gene Database, 57332)

Link: https://ncbi.nlm.nih.gov/gene/57332
Set type: gene perturbation
Association: gene-gene associations by differential expression of gene A following perturbation of gene B
Measurement: gene expression by L1000 assay

Increased expression (248):
ADM RGCC CLEC2B SLPI IKBKE MAP7 AKR1C3 SNAP25 HSPB1 SSBP2 GNAS CXCL8 FN1 ALDH1A1 CAMK2N1 XIC NEAT1 ASS1 ABLIM1 SLC7A11 MARCHF6 KYNU AKR1B10 TM4SF1 KLF4
CHGB MAGEA3 PSMD4 C3 ATP6V1D GOLGA8A CHAC1 ITM2A CD55 HK2 LMO3 BMP4 PPP1R15A HACD1 TFRC CDKN1A CTTN DNAJA1 MICAL2 COL1A2 SLC35G2 FBXO11 DDIT3 SERPINA1 GOLT1B
PCCB PFKP SAT1 TOX NPM1 TGFBR2 VSNL1 ANXA1 ERMP1 HSPA6 SH3GLB1 CADM1 TRAM1 STC1 NRN1 CTSA SCD5 RAD23B VDAC2 MCM2 PEG10 DDR2 F3 HSP90AA1 KCNJ16
ERP44 ELL2 INHBB PLOD2 CITED2 HSPA5 CTSC CEBPG TACSTD2 GALNT7 H2AC6 RALB ITPKB HEBP2 AGPS GASK1B ARHGEF3 NRCAM KPNA4 JUNB ERAP2 TCIM CHI3L2 MAN2A1 SUPT3H
P2RX5 PLCB4 CXADR RTCA TUBB2A PELI2 FCGBP TXN IGF2R NCALD CNTN1 EGLN3 SSX1 CCDC88A COL15A1 FABP5 TENT5A RNF128 CPD ATF3 BCAT1 FZD3 S100A8 CEBPB EMC3
HHEX MPO GBP2 IL6ST MVP H2AC8 CGGBP1 UNC45A SET EIF2S2 WAC NEU1 MXI1 SNHG14 CXCL5 ASAP1 TFPI2 KLK10 LTF MCL1 CTSB RAB3GAP2 HSPD1 ABCG2 TRH
ADCY1 PHLDA2 RGS5 IGF2BP3 MAGEA12 PRKAA1 NMD3 TG TMEM230 STMN2 DTNA LEF1 SCNN1A WFDC1 S100A10 GRIA2 HLA-B SCAMP1 MPPED2 SGCE HACD3 KLF6 ATP9A SLC38A2 ALDH3A2
CDH6 MAP1LC3B SPATS2L RPL14 C1orf56 RELB VLDLR H2BC5 DIRAS2 EIF2S3 NAP1L2 TSHR DENND4C SNAPC3 CLDN10 YWHAZ GAL ITPR1 PI3 S100A11 MKNK2 ESM1 HSPA1A PMAIP1 PTPRG
CA12 EIF3H ABCC1 PIAS2 CA8 UCHL1 GJA1 RIT1 ACTG2 FRY AKR1C2 GCH1 GNAQ CD59 DMTF1 MAL REEP5 IRF1 SCEL ATP5F1C H1-2 ZNF281 PCSK1 ZBTB35 CSF1
ANXA2P2 GALNT12 HILPDA ZNF83 MAOA HS2ST1 NDRG1 MAF CA9 ABHD17B ZMAT3 MTUS1 NSA2 STXBP6 PRNP PFN2 PTHLH DOCK9 GPR37 DIO2 ZNF277 ASNS POLDIP2

Decreased expression (250):
CYP1B1, SPRED2, TSPYL5, METRN, SCUBE2, CXCL12, HLA-DQA1, ISLR, CXCL14, GAS1, SRC, PENK, LSM5, FXYD6, PDGFRA, SLC5A6, PFKL, ANXA6, PFKM, SERPINF1, LY6E, GPNMB, TIMP3, CRISPLD2, MX1,
ELN, ADIRF, NR3C1, COMP, SFRP4, HERC5, DNASE1L3, LRRC15, PID1, PPP1R3C, PTGES, C2CD2, CCL5, CCDC92, ELK3, ZCCHC24, SDC1, XPNPEP1, LACTB2, OLFML3, DCN, EIF1AY, HLA-DPA1, FRZB, CCL19,
DCXR, BTK, RPS4Y1, SLAMF7, FGFR3, CCNF, GLS, APOD, DPT, TNC, IGF1, IL7R, ACSL5, COL4A3, JCHAIN, COL14A1, ALDH4A1, SEMA4C, PACSIN2, SFN, ZNF274, IFITM2, IFIT1, TNNI2, MOK,
CIT, BST2, RAMP1, SYBU, PRKCZ, SELENOW, ZNF423, FIS1, SEPTIN10, GMPR, CHRDL1, ARL3, PCOLCE, LTBP4, STK26, CCL4, TNNT1, MX2, EEF1A2, ISG15, CRYM, PHTF2, MXRA8, RLIG1, PGAM1,
KIAA0232, FKBP9, PTP4A2, RGL1, MCM6, RNF144A, VKORC1, IDH2, NR2F2, MOXD1, BCAT2, MFF, ETV5, WDTC1, ARHGEF10, GPER1, PLAT, UBR7, ANGPTL2, PLEK, FXYD1, TSPAN13, AKR7A2, RDH14, ATP5F1D,
CD300A, PRR5, POLE2, HNRNPH2, MIA, OAT, CYP3A4, DLGAP5, ISYNA1, SUMO3, GAMT, IGFBP3, DEGS1, LSM2, EMILIN1, CRIP2, RAPSN, PDLIM5, MN1, ADGRG6, SFRP1, ADD3, EMP3, SLC16A5, NSL1,
RSAD2, RTN2, XCL1, TK1, LOXL1, AREG, ICAM2, CDH1, SHLD2, STAT4, CEP15, BIRC5, WASHC4, LIG1, LTBP2, PLXNB2, TUBA1A, PTN, NBL1, OSBPL8, ZBED1, SRGN, AASDHPPT, C4BPA, NCAPD3,
ACP5, ABCC5, CD8A, UGT2B15, H1-0, COX7A1, MICALL2, ID4, C5orf15, FBLN5, ITGA4, MAMLD1, HBB, CTSK, IFITM1, C7, ENO3, TSPAN4, DPEP1, CBX3, TYMS, ZW10, EPHB4, CLEC11A, SORBS3,
MACROH2A2, TCFL5, NDN, HADHA, ANXA4, CPNE3, SPCS3, MT1M, C1R, COPS7A, ALDH1A2, DIP2C, TNNI1, CDKN1B, NPAT, AKAP8, NAT2, EPHB3, PRODH, EPHA3, ADO, CKM, RBBP8, ACAN, ISOC2,
PRRX2, MYBL1, KAZN, TMEM131, CD81, TPPP3, NUDT9, PIMREG, IFNAR2, RPA1, TBC1D9, PHLDB1, IFI6, SEMA5A, RUVBL1, GLB1L2, DMBT1, SYNE1, KHK, FAM3C, LST1, TIMM17B, GALNT10, MYL11, GEM
